CPC009 HEPG2 6H-stk661558-10.0
Homo sapiens, Enrichr library LINCS L1000 Chem Pert

Set type: genes differentially expressed after treatment with a drug or compound
Resource: https://clue.io/

Up-regulated or higher (52):
ASRGL1 AOX1 LEPR SLC14A2 PDE4DIP RAC2 SLC5A6 AQP1 SMC1A HTR5A UTP14A CDT1 SHTN1 CDYL CENPN AK2 APBA1 ERVMER34-1 LAP3 VIPAS39 CARMIL1 HLA-DRA C1orf35 CDK10 B4GALT4
CDKN3 DMWD FAM149B1 KIF5C OGFRL1 NOSIP CACNG4 ATP2C1 EPOR ECEL1 TBP PPP2R3B NR0B2 IDUA EDA ATP6V1D FUBP1 AKAP13 BEX4 BFSP1 DKK3 DPM2 COQ8A ABHD6 C10orf95
PGGT1B CAP1

Down-regulated or lower (46):
- ABCG1 (ATP binding cassette subfamily G member 1)
- ACOT7 (acyl-CoA thioesterase 7)
- APRT (adenine phosphoribosyltransferase)
- ATF4 (activating transcription factor 4)
- ATIC (5-aminoimidazole-4-carboxamide ribonucleotide formyltransferase/IMP cyclohydrolase)
- BABAM2 (BRISC and BRCA1 A complex member 2)
- BBLN (bublin coiled coil protein)
- BMP1 (bone morphogenetic protein 1)
- BTD (biotinidase)
- BTF3P11 (basic transcription factor 3 pseudogene 11)
- CAPNS1 (calpain small subunit 1)
- CASKIN2 (CASK interacting protein 2)
- CCND3 (cyclin D3)
- CD164 (CD164 molecule)
- CD55 (CD55 molecule (Cromer blood group))
- CDC27 (cell division cycle 27)
- CLEC16A (C-type lectin domain containing 16A)
- CREBBP (CREB binding lysine acetyltransferase)
- CREBL2 (cAMP responsive element binding protein like 2)
- CREBZF (CREB/ATF bZIP transcription factor)
- DDR1 (discoidin domain receptor tyrosine kinase 1)
- DGCR6L (DiGeorge syndrome critical region gene 6 like)
- DHX34 (DExH-box helicase 34)
- DKC1 (dyskerin pseudouridine synthase 1)
- DSCR4 (Down syndrome critical region 4)
- EGFR (epidermal growth factor receptor)
- EPB41L1 (erythrocyte membrane protein band 4.1 like 1)
- FAM174B (family with sequence similarity 174 member B)
- FGF2 (fibroblast growth factor 2)
- GNPDA1 (glucosamine-6-phosphate deaminase 1)
- IKBKE (inhibitor of nuclear factor kappa B kinase subunit epsilon)
- IL1R1 (interleukin 1 receptor type 1)
- INPP1 (inositol polyphosphate-1-phosphatase)
- IPO7 (importin 7)
- ITGB4 (integrin subunit beta 4)
- JPT2 (Jupiter microtubule associated homolog 2)
- KCNK5 (potassium two pore domain channel subfamily K member 5)
- MTHFD2 (methylenetetrahydrofolate dehydrogenase (NADP+ dependent) 2, methenyltetrahydrofolate cyclohydrolase)
- NRSN2 (neurensin 2)
- NRTN (neurturin)
- OXCT1 (3-oxoacid CoA-transferase 1)
- PHYHIP (phytanoyl-CoA 2-hydroxylase interacting protein)
- PLSCR1 (phospholipid scramblase 1)
- PTMA (prothymosin alpha)
- RAB11B (RAB11B, member RAS oncogene family)
- TMEM109 (transmembrane protein 109)
